# pancreatic ductal adenocarcinoma DOID-3498 human GSE15471 sample 604

Organism: Homo sapiens
Source: Enrichr library Disease Perturbations from GEO
Set type: genes differentially expressed in disease samples or models against controls
Resource: http://www.ncbi.nlm.nih.gov/geo/

Up-regulated or higher (486):
CXCL5, FOXC1, GJB6, PLA1A, CXCL17, GREM1, COL1A2, MFAP2, CCDC80, ESRP1, STEAP1, COL1A1, CLDN2, COL5A2, BUB1B, ITGB8, CKS2, FOXQ1, CFHR1, OLFM4, LRRN1, GABRE, RTP4, CEBPB, PLXDC2,
CPE, SULF2, ITGBL1, CCDC102B, CH25H, LUM, SLPI, C1R, DACT1, LAMB3, SLC28A3, FOXD1, CEMIP, F5, LGR5, CTSE, PKDCC, IFIT1, AEBP1, PRR5-ARHGAP8, TMEM119, CTHRC1, SERPINF1, TAFA5, HSD17B2,
NMU, CRLF1, CEACAM6, LSR, SHISA2, IL7R, ASAP2, XAF1, RHPN2, NHS, BGN, PTK6, KRT6B, PMAIP1, ANLN, S100A14, GPNMB, MFAP5, APOD, LGALS4, TLR2, IGFBP7, CTRB1, CSTA, KRT19,
MUC1, MMP7, SERPINA5, CNTN3, ISLR, NKX2-2, OCIAD2, KRT14, KRT6C, INHBA, TNFRSF6B, UHRF1, F3, PLAT, SDR16C5, PLS1, CRNDE, SPARC, BIK, MGC24103, NOX4, CTSK, GPR87, C4BPA, PRC1,
CFH, LOC100287807, C1S, CDH13, SLCO1B3, ITGA3, KLF5, COL6A2, MELK, TREM1, IFI6, MATN3, PI15, GPX7, DSG2, KRT7, LOC100287927, KCNS3, LOC285628, UBE2C, DEFB1, ANXA8, CRIP1, MST1R, TNFRSF21,
KIF20A, KRT23, SFRP2, IRS1, LTBP2, SERPINA1, TPX2, RAB31, NCF2, IGFBP3, APCS, FKBP10, COL10A1, TGFBI, REG1B, SGPP2, IRAG1, SLC16A4, FCGR1BP, DIO2, PRRX1, PPY, PTGDS, PNMA2, EFNB2,
CCL13, LINC00473, FOXF1, CST1, CXCR4, SPRR1B, TCN1, DDR1, ANO1, DMBT1, MRC1, HTRA1, FAP, ZBED8, CAPN8, DLGAP5, FMO1, CCDC198, IFI44L, CST4, SLC44A4, TOP2A, LTBP1, LOC100133862, CHRDL2,
PLA2G1B, FCGR3A, CLDN18, CDCA7, HSD11B1, VSIG4, SERPINH1, BST2, GXYLT2, FAT1, MAP1B, FXYD5, PAX8-AS1, STEAP2, PPL, MYL9, BAIAP2L1, MMP1, FHL2, SDC1, TNFAIP6, SLC24A3, GAS6, MSLN, ANGPTL7,
AHR, ISG15, CCDC9B, COL4A1, SACK1D, SPP1, PROM1, RARRES1, INS, SFTA2, SCRG1, BCL2A1, PODXL, KCNN4, THBS2, CLDN1, OMD, S100A4, C5orf46, C3, SUGCT, GGT5, TFF1, ITGA5, IGFBP4,
LY6E, PTGFRN, VMP1, LGALS1, ALOX5AP, GPX8, TNFRSF11B, NID2, KRT15, OLR1, SFRP4, SYT13, TSPAN8, GRHL2, RNF128, VCAN, ANXA3, PDGFRL, C1orf116, SCG5, CST6, SERPINB3, DPYSL3, COL6A3, RACGAP1,
LCN2, ITGA2, ASPN, PTTG1, MTMR11, GINS1, COL7A1, TMEM45A, SEMA3C, GPC6, PLEK2, S100P, LINC01094, NUAK1, CXCL13, COL5A1, FXYD3, S100A11, MLPH, LAMB1, COLEC12, CST2, CELA3A, KRT5, MX1,
DKK1, TMPRSS4, CCN4, KLK7, CHGB, RSAD2, LOC100509635, MAL2, LAMC2, MOXD1, CTRB2, COMP, SPINK1, MIR100HG, PMEPA1, RNASE6, QPCT, CAMK2N1, COL8A2, COL16A1, THBS4, KLK10, TMEM158, TIMP1, RAB25,
COL12A1, PLPP4, H2BC5, LEMD1, AFAP1-AS1, MUCL3, SOX9, PCOLCE, TMEM47, SERPING1, POGLUT2, PDGFRB, ITGB6, LY6D, SERPINE1, SLITRK6, AHNAK2, ENO2, VSIG1, NNMT, LXN, MIA, SERPINB5, CDH3, PI3,
TNFSF4, REG1CP, COL4A2, SFN, MXRA5, TM4SF4, FBN1, BEAN1, GJB2, PLPP2, GLT8D2, PLAU, CRISPLD1, COXFA4L3, IGHG2, COL8A1, KRT17, PPY2P, KRT18, GPRC5A, CELA2A, CLDN12, NDNF, SERPINA3, COL3A1,
AGR2, GLIS2, FN1, LOC100506918, C19orf33, PRSS3P2, ANXA2P2, H2AC19, S100A2, NQO1, TACSTD2, AMIGO2, MCEMP1, SRPX, CHI3L1, MBOAT2, POSTN, MMP3, ADAMTS2, PLA2G10, XDH, AGT, ABHD17C, EHF, FXYD2,
SH3RF3, IFI44, APELA, CYP1B1, ITIH3, EPCAM, CCL20, TSPAN1, DMKN, SPOCK1, CDC20, SGIP1, TMC5, TENM2, LAMP5, INAVA, PDGFC, CRP, NTM, FNDC1, CXCL10, CXCL9, PKM, LOX, SUCNR1,
SDC4, ENC1, IL1R2, CLEC5A, TMPRSS3, SLC6A14, FBXL2, CEP55, CKLF, STMN2, CAVIN3, LY75, ARL14, TGM2, CXCL8, ANXA10, SUSD5, MN1, KRT6A, ZNF521, TREM2, CYB5R2, FDCSP, EDIL3, CEL,
LOXL1, MGP, TRIM59, CCN3, SLC12A8, FAM110C, GFPT2, EDNRA, IGL, MYOF, SLAMF8, F13A1, COL18A1, BICC1, KCNT2, SERPINB4, TOX3, CLDN7, WNT5A, ISM1, COL11A1, ELF3, KLK6, CALB1, MMP12,
COL15A1, XIST, PDPN, CDH11, CPB1, CCNB1, DNM3OS, TRIM29, CXCL6, CD24, SULF1, GABRP, PRSS2, H1-2, SPON2, PDZK1IP1, IGFL2, RNF139-DT, THY1, CAPG, CLDN10, CCL18, IFI27, PRSS1, SNAI2,
CXCL3, MIR4435-2HG, PLEC, UBD, ANXA4, S100A6, ADAMTS12, CCL19, OLFML2B, FCGR2B, NFE2L3

Down-regulated or lower (113):
- WT1-AS (WT1 antisense RNA)
- ADH1C (alcohol dehydrogenase 1C (class I), gamma polypeptide)
- KDM5D (lysine demethylase 5D)
- ATP4A (ATPase H+/K+ transporting subunit alpha)
- UGT2B17 (UDP glucuronosyltransferase family 2 member B17)
- CD160 (CD160 molecule)
- GKN1 (gastrokine 1)
- CCL3 (C-C motif chemokine ligand 3)
- FABP4 (fatty acid binding protein 4)
- CBLIF (cobalamin binding intrinsic factor)
- HPGD (15-hydroxyprostaglandin dehydrogenase)
- CD36 (CD36 molecule (CD36 blood group))
- ECHDC3 (enoyl-CoA hydratase domain containing 3)
- SOSTDC1 (sclerostin domain containing 1)
- ADGRG2 (adhesion G protein-coupled receptor G2)
- DNAJB1 (DnaJ heat shock protein family (Hsp40) member B1)
- PPP1R1A (protein phosphatase 1 regulatory inhibitor subunit 1A)
- USP9Y (ubiquitin specific peptidase 9 Y-linked)
- PCK1 (phosphoenolpyruvate carboxykinase 1)
- AQP10 (aquaporin 10)
- OTC (ornithine transcarbamylase)
- MTTP (microsomal triglyceride transfer protein)
- RBP2 (retinol binding protein 2)
- ABCG5 (ATP binding cassette subfamily G member 5)
- LEP (leptin)
- PM20D1 (peptidase M20 domain containing 1)
- ADAMDEC1 (ADAM like decysin 1)
- ADGRG7 (adhesion G protein-coupled receptor G7)
- DEFA5 (defensin alpha 5)
- TXLNGY (taxilin gamma Y-linked (pseudogene))
- SLC26A3 (solute carrier family 26 member 3)
- TBC1D8 (TBC1 domain family member 8)
- MEP1B (meprin A subunit beta)
- SLC16A10 (solute carrier family 16 member 10)
- FCGBP (Fc gamma binding protein)
- INSIG1 (insulin induced gene 1)
- PRKAR2B (protein kinase cAMP-dependent type II regulatory subunit beta)
- FGFBP2 (fibroblast growth factor binding protein 2)
- CCDC178 (coiled-coil domain containing 178)
- EIF1AY (eukaryotic translation initiation factor 1A Y-linked)
- FOSB (FosB proto-oncogene, AP-1 transcription factor subunit)
- HBA1 (hemoglobin subunit alpha 1)
- BABAM2-AS1 (BABAM2 antisense RNA 1)
- TMPRSS15 (transmembrane serine protease 15)
- WT1 (WT1 transcription factor)
- MEP1A (meprin A subunit alpha)
- PCOLCE2 (procollagen C-endopeptidase enhancer 2)
- LYVE1 (lymphatic vessel endothelial hyaluronan receptor 1)
- RPS4Y1 (ribosomal protein S4 Y-linked 1)
- RNF186 (ring finger protein 186)
- AKR1C2 (aldo-keto reductase family 1 member C2)
- HSPA1B (heat shock protein family A (Hsp70) member 1B)
- LIPF (lipase F, gastric type)
- PTX3 (pentraxin 3)
- MT1M (metallothionein 1M)
- ADIPOQ (adiponectin, C1Q and collagen domain containing)
- HBG2 (hemoglobin subunit gamma 2)
- TNMD (tenomodulin)
- ENPEP (glutamyl aminopeptidase)
- KRT20 (keratin 20)
- CCN5 (cellular communication network factor 5)
- GSTA3 (glutathione S-transferase alpha 3)
- EPHX2 (epoxide hydrolase 2)
- HEPACAM2 (HEPACAM family member 2)
- PGA4 (pepsinogen A4)
- SLC2A2 (solute carrier family 2 member 2)
- DDX3Y (DEAD-box helicase 3 Y-linked)
- TIMP4 (TIMP metallopeptidase inhibitor 4)
- PTGER4 (prostaglandin E receptor 4)
- TSPAN7 (tetraspanin 7)
- SULT2A1 (sulfotransferase family 2A member 1)
- TRHDE (thyrotropin releasing hormone degrading enzyme)
- SAA2 (serum amyloid A2)
- FOS (Fos proto-oncogene, AP-1 transcription factor subunit)
- PENK (proenkephalin)
- C3orf85 (chromosome 3 open reading frame 85)
- APOB (apolipoprotein B)
- MT1G (metallothionein 1G)
- ZG16 (zymogen granule protein 16)
- CIDEA (cell death inducing DFFA like effector a)
- GKN2 (gastrokine 2)
- ADA (adenosine deaminase)
- SI (sucrase-isomaltase)
- BTNL3 (butyrophilin like 3)
- GUCA2B (guanylate cyclase activator 2B)
- LCT (lactase)
- CCL8 (C-C motif chemokine ligand 8)
- HSPA1A (heat shock protein family A (Hsp70) member 1A)
- HBB (hemoglobin subunit beta)
- S100G (S100 calcium binding protein G)
- PLIN4 (perilipin 4)
- KBTBD8 (kelch repeat and BTB domain containing 8)
- KLRF1 (killer cell lectin like receptor F1)
- MME (membrane metalloendopeptidase)
- C17orf78 (chromosome 17 open reading frame 78)
- ACVR1C (activin A receptor type 1C)
- DPP4 (dipeptidyl peptidase 4)
- SLC35G1 (solute carrier family 35 member G1)
- LRP4 (LDL receptor related protein 4)
- S100A12 (S100 calcium binding protein A12)
- CHGA (chromogranin A)
- DEFA3 (defensin alpha 3)
- IGHV2-70 (immunoglobulin heavy variable 2-70)
- GBA3 (glucosylceramidase beta 3 (gene/pseudogene))
- GIP (gastric inhibitory polypeptide)
- IL1B (interleukin 1 beta)
- HBD (hemoglobin subunit delta)
- ERO1B (endoplasmic reticulum oxidoreductase 1 beta)
- CLCA1 (chloride channel accessory 1)
- CLEC4M (C-type lectin domain family 4 member M)
- PLIN1 (perilipin 1)
- AKR7A3 (aldo-keto reductase family 7 member A3)
- MGAM (maltase-glucoamylase)

Study: GSE15471
